Organism: Mus musculus
Source: BioGRID ORCS
Library: Brie (mouse) (CRISPRn, knockout, Cas9)
Format: Pool, phenotype screen
Genes scored: 20570
Analysis: MaGeCK
Hit criterion: Score.2 (p-Value) < 0.05
Study: Freeman AJ (2019), PMID 31509742

Hits (1066):
Ifngr1, Stat1, Ifngr2, B2m, Jak2, Rfxank, Jak1, Tap2, Tapbp, Rfx5, Tap1, Sec22a, Irf1, Pik3r3, Nlrc5, Lysmd2, Gpank1, Mllt11, Zmym2, Camta1, Rfxap, Ccnt2, Med21, Rfx7, H2-D1,
Tektip1, Pygo1, Samt2, Msmp, Crygs, Rhox3a, C2cd4a, Abo, Pudp, Scgb1b27, Zfp787, Defa29, Glrx3, Cox4i2, Zbtb39, Tmem82, Lhfpl1, Fmo5, Avpi1, Tbl1x, Phlpp1, Gp1ba, Kazn, Spcs3, Tut7,
Hnrnpl, Scamp1, Zbtb10, Fgf4, Cdkn2b, Igfals, Ly6g5b, Dgki, Vmn1r157, Clvs1, SGR000121914.1_XPR003.1, Eif3j2, Haus1, Cyp1a1, Rbm18, Rgs16, Swi5, 2610528J11Rik, Tchh, Creb1, Il36rn, Siva1, Tmem229a, Meioc, Acvr2b,
Meox2, Or10j2, Zwilch, Gpr31b, Tbc1d25, Cmtm6, Cul3, Irx3, Zscan18, Sntg2, Bnipl, Ptgir, Pdzrn3, Srd5a1, Hectd1, Lrrd1, Ehmt2, Kansl1l, Msgn1, Epyc, Cyp2a5, Adra2c, Zfp872, Clec4a4, Lonrf3,
Or13d1, Pgrmc2, Apol11a, Vmn2r102, Cidec, Tut4, H2-Eb1, Pip4p2, Stambp, Cnot7, Lrrc71, Asz1, Rabep2, Fhl2, Clpb, Ext2, Tmx4, Klhl13, Vmn1r230, Slc7a7, Tor1b, Prss41, Mymx, Cyp26a1, Fam162b,
Qpctl, Plekhg6, Mcm5, Krt40, Zfp39, Ascl5, Slc25a33, Rasa2, Rbms3, Heyl, Atp5pf, Ing4, Map3k19, Mcc, Cryge, Ppp1r3e, H2-Q7, Sema3g, Rspo1, Skap2, Pusl1, Sbds, Rnf114, Klk1b5, Zfp967,
Hydin, Snrpb, Anp32a, Slc4a1, Gtsf1, Zfp341, Pde4d, Herc2, Amelx, Klhl26, Gucy2d, Sort1, Armcx1, Rps23rg1, Mipol1, Zfp870, Hs3st2, Cst9, Mblac1, Ifit1bl1, Wfdc21, Espn, Ubald1, Tmem9, Gm4952,
Zmat3, Ppp1r10, Proca1, Lin9, Ncln, Adgrl4, Spata16, Ganab, SGR000121396.1_XPR003.1, Pitx2, Tmem130, Rnaseh2b, Pde3a, Fbrsl1, Zfp280b, Borcs6, Gcnt7, Lmna, Cdk12, Or5ac16, Gpr62, Or55b3, Map4k4, Taf11, Tor4a,
Knstrn, Ankub1, Zfp319, Uckl1, Chuk, Tab3, Zfp991, Pik3ip1, Cldn11, Septin12, Or8s2, Folh1, Pip5k1a, Ccl20, Gatb, Azi2, Abca15, Stk3, Bag1, Nlrp4f, Psd4, Nae1, Swsap1, SGR000121646.1_XPR003.1, Tbl3,
Rpn2, Nfkb1, Cdnf, 4930578I06Rik, Mybpc1, Sap130, Vmn2r65, Or9m1b, Serpinb9f, Hnrnpa2b1, Sack1e, Ripply2, Cimap3, Lce1f, Ccdc107, SGR000121834.1_XPR003.1, Tmem14c, Lrrc19, Mettl26, Iscu, Krtap4-21, Pin4, Znhit2, Sde2, Tacstd2,
Mmp1a, Or5aq6, Ano6, Cdc42ep3, Peg12, Purb, Plbd1, Or8b51, Otud7b, Kcnk2, Gnb4, Psme3, Fstl5, Rmp64, Dus4l, Or4c106, Cpsf2, Rln1, Rab29, Eid2b, Fes, Mybpc2, Wdr46, Or10q12, Utrn,
Iqck, Flot2, Arhgef39, Strn4, Serhl, Xrcc5, Prl6a1, Kdg4, Efnb2, Morc2b, Srrm4, Zfyve1, Nkx2-3, H2-DMb2, Sval2, Mvb12a, Serpinb9c, Nscme3l, Cubn, Dtwd1, Or8s10, Fgf1, Hoxa7, Zdhhc11, Atad2b,
Pknox1, Prr15l, Nlrp9b, D030056L22Rik, Pygl, Ceacam18, Dag1, Myot, Arl6ip6, Fam177a2, Ripor2, Clec2g, Pla2g1b, Nlrc3, Gba1, Gmpr, Tnfsf4, Ptpn11, Drap1, Gadd45a, Fam180a, Wrnip1, Map4k5, Patj, Pcbp2,
Tlx3, Pramel21, Slc22a16, Kdm4b, Egfem1, Zdhhc5, C7, Hal, Eif3j1, Skp2, Il36g, Eml4, Odr4, Lmo4, Plekhj1, Haus8, Or56b35, Vmn1r180, Morn4, Tma7, Adgrg7, Kirrel1, Dr1, Cdc42se1, Or12e7,
Ascl1, Pofut4, Cpsf4, Wdr5b, Aadac, Sprr2e, Tbk1, Tfap4, Sh3rf1, Cpxm1, Or4c122, Chchd5, Ambra1, P2ry1, Trpv4, Trip12, Tmem51, Gpr45, Gnb5, Akap1, Enpp5, Cramp1, Atg16l2, Hcfc2, Adamts10,
Gpat2, Ifi27l2a, Or1j10, Pdzd8, Svbp, Chia1, Mmab, Or4c112, Myo9b, Arrdc4, Defb46, Racgap1, Mgmt, H4c17, Thy1, Elf4, Myom2, Tdpoz9, Phf7, Prmt2ip, Spink7, Irs3, Pdia3, Or8b12c, Bean1,
Tmem215, Pmp2, Gm3415, Cdc25b, Clybl, Cdc50b, Ddx3x, Or8g4, Dcaf17, Agmo, Cndp2, Rassf9, Bpifb1, Pou2f2, Rbm7, Snx17, Ino80c, Ca3, Trim30d, Ap5b1, Tac4, Tfap2a, Wbp4, Crnn, Tsacc,
Vmn2r5, Fgf18, Npm1, Mmp11, Calml4, Ceacam14, Defb3, Ccdc177, Or4c124, Apobec2, Dnai4, Tctn1, Ikbip, Fbxo16, Mlxipl, Trmt1l, Cfp, Or8g28, Tac2, Ikzf4, Cep57l1, Prdm14, Fndc3c1, Isl1, Foxd2,
Otc, U2af2, Gstt2, Irf2, Tmprss12, Amdhd2, Fbxo34, Wnt3a, Il4i1, Anapc7, SGR000121832.1_XPR003.1, Zfp729b, Arl11, Klhl23, Pcnx3, Krtap19-3, Odaph, Mettl9, Or52a24, Rcvrn, Ess2, Usp26, Htr1a, Ephb2, Serpinb9e,
Or4a66, Mbl1, Adora1, Nup210l, Wmp, Arhgap44, Naa30, Ormdl3, Ftl1, Gimap6, Hnrnpu, Adamts3, Alpk3, Msrb1, 4921524J17Rik, Tcaf1, Zbtb1, Dennd2a, Kcnj11, Srpx2, Zfp36l2, Chp1, Acot6, Espl1, Nedd4,
Ak2, Ammecr1, Or2a12, Itgb3bp, Ecpas, Tmem212, Nipbl, Arhgap39, Rgs14, Ptprm, Cd164l2, Or5h18, Gm20865, Sqle, Abcg5, Cd47, Them5, Ifi213, Ankdd1b, Cnot4, Aga, Ankrd42, Ctag2, Fbxo11, Hoxd9,
Csnk1g3, Scn3b, Gpr63, Map3k14, Or9e1, Trim56, Pla2g5, Aloxe3, Glra3, Sec14l4, Tenm3, Snx6, Vmn2r114, Ankrd34a, Il22, Naa80, Bpifb5, Arc, Gdf11, Pgap4, Hsbp1l1, 1810062G17Rik, Smim22, Mctp1, Or5d46,
Pcsk2, Nckipsd, Epha10, Ftdc1, Brwd1, Wdr75, Zc2hc1c, Ascc3, Vmn1r89, Lrch2, Vmn2r17, Npas4, Uxs1, Pip4p1, Gmps, Nxph1, Serpinf1, Kcna1, Scamp3, SGR000121890.1_XPR003.1, Adm2, Txnrd3, Lce1g, Dcph1, Slc16a1,
Ccdc9b, Sfrp4, Neu1, Shmt1, Zc3h12a, Mbtps1, Vmn1r41, Tfdp1, Spx, Lsm14a, Aadacl2fm3, Chrna1, Ppp2r5b, Rel, Atp7a, Tle1, Scaf8, Ttll8, Fam193a, Plscr1l1, Kdm5b, Rpf2, Scin, Gml, Nrp1,
Sprtn, Taf7, Gpr18, Prkag2, C1galt1, Vps16, Bicdl2, B9d1, Or10ac1, Pmp22, Tmem186, Treml2, Atmin, Ncaph2, D7Ertd443e, Hspa8, Or4k2, Defb37, Pa2g4, Or5ac23, Dclk1, Tcf24, Tnfsf9, Pik3cg, Ak3,
Cyp4f39, Spata3, Tmtc2, Ido1, Snx18, Ect2, Tars2, Fndc7, Mak, Des, Gjc1, Anapc5, Sprr2a2, Pramel6, Pou1f1, Phox2b, Col8a1, Tmem74b, Phip, Arf5, Pag1, Llgl2, Mgat5b, Zdhhc17, Rasl10a,
Mccc1, Cfap90, Gnat2, Dffb, Dydc2, Nkap, Drc5, Slc29a3, Rnf151, Ube2f, Prss27, Hsd3b5, B3gnt6, Fbxl8, Prl, Hvcn1, Gpc5, Frem2, Arl10, Sipa1, Mrps2, Ocel1, SGR000122350.1_XPR003.1, Dio3, Zscan22,
Or4f53, Izumo4, Camk2n2, Or2v1, B3gnt8, Zfp768, Shcbp1l, Rbmyf1, Lrfn2, Zfp182, Cln8, Cables1, Or10ak9, Degs1, Ankef1, Tra2b, Ssxb1, Zfp185, Tbx19, Tbxa2r, Serpinh1, Tff3, SGR000122070.1_XPR003.1, Hbegf, Nlrp10,
Cldn6, SGR000121425.1_XPR003.1, Adora3, Eea1, Tex15, Or4p19, Jup, Marf1, Necab3, Pltp, H2bc9, Cox17, Upf2, Adam15, Tnni2, Pcbp4, Carf, Dgat1, Syf2, Dctn5, Twsg1, Or14j5, Sirpb1c, Plxna3, Rdh11,
Pramel31, Pradc1, Tprg1l, Ube2o, Dennd4a, Or13c25, Zfp948, Gm12888, Nubp2, Lpin1, Tmem43, Chst8, Mfap1b, Mybl2, Ubash3a, Rhbdl1, Pim1, Ikzf1, Sspn, Selenok, Faf2, P2ry14, Styx, Arhgef10, Loxl3,
Or52b3, Zc3h15, Adcy2, Glmn, Pogz, Iars1, Ftdc2, Txnrd1, Ube3b, Tedc2, Crem, Tpm3, Dnaja2, Gclc, Tmeff1, Armc10, Gm5150, Mia2, Trappc11, Spaca4, Qrich1, 4930563M21Rik, Ivns1abp, Dok1, H2al2a,
Isx, Ubxn11, Ovch2, Bdkrb2, Defa25, Mcm3ap, Klhl22, Shisa5, Ptpn13, Crip3, Zfp867, Doc2g, Or8g51, Aldh1l2, Zbtb41, Mfsd1, Dscc1, Vmn2r96, Pcdh18, Socs7, Prpf6, Pdss2, Cyp2c70, Cd48, Trcg1,
Or4x6, Fbln5, Nudt7, F2rl1, Aqp6, Klk14, Pcmtd2, Ryr2, Rnf145, Defb14, Or10g3, Klrc2, Dnai2, Adam22, Ptch1, Prss8, Vrtn, Tdpoz3, Slc49a3, Prokr1, Zfp109, Otud4, Abca2, S100a9, 1700008O03Rik,
2810021J22Rik, Pianp, Loricrin, Lrrk2, Mbnl1, Rps7, Med8, Unc93b1, Gm525, Rxrg, Psmb11, Thap4, Ctns, Agtrap, Amy2a3, Eef2k, Qtrt1, Speer4a2, Msl3l2, Tgfbr3, Slc25a19, Chrna7, Ap2a1, Neurog1, Or6d12,
Npr1, Spopfm2, Cadm2, Ints13, Dpp8, Otop1, Ms4a3, Siglecl2, Shcbp1, Angptl7, Cd9, Scarf1, Ppp1r14b, Adam2, Rasef, Fem1a, Ormdl1, Acadl, Top1, Or51v8, Osr1, Tead1, H2-Q2, Flacc1, Vmn1r104,
Sned1, Rbx1, Defa40, Gm13277, Dbx1, Krtcap2, Rsbn1, Dmrta2, Smpd5, Tnnt1, Asb8, Espnl, Grm1, Pdgfra, Ugt8a, Slc50a1, Cdk10, Or52d1, Hmx3, Mob4, Pigyl, Smim11, Mki67, Ildr1, Impg2,
Fbxw22, Sema3f, Cul1, Neb, Aldoc, Ube2v1, Sftpd, Kdm7a, Eif2a, Mto1, Apom, SGR000121799.1_XPR003.1, Klhl6, Zfp746, Cfap418, Nudc, Fam236f, Celsr2, Hspg2, S100a1, Slc25a53, Uqcc1, Wdr19, Tas2r144, Tdpoz7,
Calhm2, Chek2, Cers4, Lrfn4, Psmg3, Pnpla7, Srpra, Rap1gds1, Cacul1, Psmd5, Boc, Nufip2, Fbxo43, Cyp2b23, Aqp1, Or1e19, Zfp472, Tlcd2, Eola1, Fam221a, Atp8b3, Rtp3, Sft2d1, D16Ertd472e, Nt5dc3,
Svep1, Zfp82, Pcdhb4, Htra3, Nck1, Ikbkb, Csf1, Satb1, Ublcp1, Arhgap25, SGR000121672.1_XPR003.1, Vmn2r80, Or2b28, Them6, Tmem45b, Rbpms, Uba6, Ift172, Cnn3, Serpina12, Ccdc40, C130074G19Rik, Vps33b, Rps12, Trim8,
Fabp5, Or4c115, Kmt2b, Rab8a, Csnk1g1, Chat, Spag17, Gbf1, Tas2r113, Adgrb2, Ipo13, Hcrt, Lrba, Sfr1, Angel2, Reep6, Krt12, Eef1b2, Rpl35, Snrpe, Slco2b1, Ifnb1, Dync2i2, Krt84, Wnk2,
Gga1, Gemin2, Man1a2, Apobr, Pms1, Insr, Or8g18, Lhx5, Grin2d, Ccdc6, Arhgef10l, Map3k13, SGR000121473.1_XPR003.1, Or2r3, Cnot1, Tbca, Uba2, Ipo11, Brd2, Psmd7, Usp39, Ppp1r15b, Mfap1a, Mdm2, SGR000122302.1_XPR003.1,
U2af1, Ap2s1, Mdm4, SGR000121801.1_XPR003.1, SGR000121633.1_XPR003.1, Rnf20, Mrps7, Cstf1, Psmb7, Gm13278, SGR000121599.1_XPR003.1, Plk1, SGR000121649.1_XPR003.1, SGR000121427.1_XPR003.1, SGR000121657.1_XPR003.1, SGR000121727.1_XPR003.1, SGR000121621.1_XPR003.1, SGR000121410.1_XPR003.1, Rpl23a, SGR000122126.1_XPR003.1, SGR000122122.1_XPR003.1, SGR000121525.1_XPR003.1, SGR000121922.1_XPR003.1, SGR000122221.1_XPR003.1, SGR000121502.1_XPR003.1,
SGR000122164.1_XPR003.1, SGR000121379.1_XPR003.1, Mphosph10, Vmn1r95, SGR000121835.1_XPR003.1, Rrp1, SGR000121444.1_XPR003.1, SGR000122021.1_XPR003.1, SGR000121894.1_XPR003.1, SGR000121815.1_XPR003.1, SGR000121837.1_XPR003.1, SGR000121826.1_XPR003.1, SGR000121822.1_XPR003.1, SGR000121668.1_XPR003.1, SGR000121467.1_XPR003.1, SGR000121524.1_XPR003.1

Screen: Regulation of MHC I expression after IFNgamma exposure in B16-F10, Interferon gamma 1.0 ng/mL
Hit genes show decreased MHC I expression after IFNgamma exposure upon KO
Cells: B16-F10 (Melanoma Cell Line)
Setup: Cytokine exposure, 1 Days, Interferon gamma 1.0 ng/mL
Phenotype: protein/peptide accumulation
